Set: CPC002 VCAP 6H-norethynodrel-10.0
Species: Homo sapiens
Database: Enrichr library LINCS L1000 Chem Pert
Set type: genes differentially expressed after treatment with a drug or compound
Resource: https://clue.io/

Up-regulated or higher (46):
ALMS1, CCDC144A, INF2, AAGAB, RPS16, MTCL1, ATP2B1, SORBS3, CAPRIN1, AMDHD2, EPS15, FRZB, IL17RC, C6orf47, BTD, ABCA6, ARFIP1, ATP11B, IDH2, GPR161, APOBR, DDIT4, CASP1, TOR1AIP1, ALDH1A2,
ING1, GJB3, PLCE1, CCR1, ARID5B, PTPN12, TBC1D1, ICAM1, GPD2, ARID4B, EHD2, CACNA2D2, ISG20L2, PLS1, SOX11, ITGA8, LSM14A, DDX28, TRAPPC6A, DYNLL1, HLA-F-AS1

Down-regulated or lower (37):
CCDC30, CAPG, PSMG1, ANGPTL4, ICAM3, ARSD, CDKN2D, FXYD7, FKBP4, AKT1, ATP9A, RPL39L, HRH3, MACF1, ATG4A, NUP133, CASP3, TCEA2, RPAP1, SHB, ADM, SMNDC1, GM2A, AURKA, CRISP3,
GOLPH3L, CCL5, ZNF148, CRK, RFX5, HLA-DRA, RBM6, FCER1G, TSLIG2, AP4E1, GART, RXYLT1
